Meloxicam_NCI-H2122
Homo sapiens, Harmonizome dataset Tahoe Therapeutics Tahoe 100M Perturbation Atlas

Meloxicam perturbation in NCI-H2122 cell line (Tahoe Therapeutics)

Set type: drug perturbation
Association: gene-drug perturbation associations by differential expression of gene following drug perturbation
Measurement: gene expression by RNA-seq

Increased expression (100):
NDRG1, PDE4D, GRB10, HSP90AB1, GBE1, GPC6, VGF, ELL2, HSP90B1, MDM2, RIGI, ZC3HAV1, SEMA3A, SH3KBP1, OASL, KDM6A, LAMA4, KMT2C, LDHA, HNRNPA2B1, HSPA5, FAM13A, HOOK2, SSH2, KMT2E,
IFIH1, CANX, ROBO2, SRSF11, CALU, PCBP2, DDX3X, NEDD4L, RBPJ, NUP58, KTN1, PTEN, ACBD3, MYCBP2, ERRFI1, PPP1R15A, PDE10A, TOP1, MATR3, HNRNPH1, IMMP2L, NGLY1, SLC2A3, FNDC3A, ITGA5,
ZNF292, SPATS2L, PICALM, P4HA1, XPO1, SLIT2, MXD1, PRELID2, PJA2, ZNRF2, HIVEP2, CHD1, ANKRD11, TANC2, PDE8A, SPAG9, RORA, SPRED2, ARB2A, COG5, CEP350, QSOX1, UBR5, RAPGEF2, PIK3C2A,
SRPK2, PDPK1, NPM1, ERC2, SLC39A8, CHD1L, TEAD1, PGK1, DYRK1A, RB1CC1, COLEC11, COL1A2, TMEM178B, EEF2, RCOR1, AKAP12, NBEAL1, DCBLD2, NPAS2, AP2B1, SND1, PPP1R3B, HNRNPC, RUNX1, FAF1

Decreased expression (100):
GAPDH ITGA2 LMO7 BACE2 MT2A IGF2 ANXA2 SEMA3C MYO1E RNF213 POTEF CEACAM6 TMSB10 SERPINE1 LAMC2 HSP90AA1 SLC38A1 PATJ RICTOR KATNBL1 ERBIN RBM47 NPEPPS SVIL TPT1
PITPNC1 CEMIP VIM CEACAM5 SMURF1 ANTXR2 ATOSA YWHAZ NT5C2 TXNIP S100A10 DLG1 ZMYND8 RAB11FIP1 LPP GLIS3 PTPRM LAMB3 SAMD4A ITGB1 CD44 FNDC3B DOCK5 S100A9 SERPINA1
BRIP1 DSG2 RRBP1 FMN1 TM4SF1 EXT1 AKAP13 WSB1 RPS16 S100A6 NFAT5 ZBTB20 AHNAK EFNA5 FBF1 GSK3B PTPN12 OSMR BBX LOXL2 BPTF SLC25A37 NUFIP2 FBXO11 BASP1
RAB10 MACC1 VCL LRRFIP1 SYNE2 TMEM87A H3-3B FNIP1 CCND1 CALM1 B2M ALCAM NALF1 ZFP36L1 HLA-B MINDY2 SMAD3 PRKCA RBMS3 RPS14 F3 UBE2H ASAP1 AGO2 HSPD1
